Organism: Homo sapiens
Source: Harmonizome dataset LINCS L1000 CMAP Chemical Perturbation Consensus Signatures
Set type: small molecule perturbation
Association: gene-small molecule associations by differential expression of gene following small molecule perturbation
Measurement: gene expression by L1000 assay

Increased expression (395):
ZNRF4, GRIK4, ODF1, TUBB6, MTNR1A, NCR2, NME1, FRS3, GPR173, TACR3, PFKFB4, PAX7, MYDGF, CATSPERZ, HRH2, FUT7, OBSCN, SLC22A14, GFRA4, HNF1B, TSPAN32, MRPL12, PRMT5, EMX1, KCNE2,
OVOL2, SMARCA5, POTEKP, PTGER1, HROB, ALPP, TAF1C, GJB4, PROP1, SPAG8, PRB1, MTDH, DNASE1L2, HTR1B, MYO15B, OR2H1, PYY2, OR1F2P, PPP1R14B, CPSF1, ARTN, OR2W1, HTR3B, HOXB1, CHRM4,
TRAM2, BARX2, LRFN4, PRAMEF12, UCN, OR1D2, GRIN1, TFDP3, CRYBG2, GAS8-AS1, SLC13A4, CTNNA3, KLHL1, GJA3, TMSB4Y, GABBR2, CLDN9, SPMAP2, EDA2R, CBX2, ESRRA, PDE6G, SOCS7, PHKG1, VENTX,
CYP2U1, KANSL3, CHRNB2, ST7L, LRRC75B, SIGLEC8, SCN10A, IFNA7, BMP15, CST8, CACNA1B, TREX2, CACNG5, BOP1, FOXE3, GFUS, GSK3A, ASIC4, KMT2D, HEATR6, RASSF7, CD1A, MGAT3, DNAAF8, PRRG3,
TPM1, IL12RB1, ARHGEF38, SERPINB13, CLPTM1, LILRB1, OTOF, MGAT5, PRR34, ALLC, HCG9, FGF6, SLC19A4P, BCL2L10, BRD7, SUPT20H, DUX4L8, ASMTL-AS1, LRRC8D, FAM120A, GLRA2, AVP, SCRIB, CARM1, LRRC41,
TGM3, RIC8A, ZIM2, ADGRB1, SSTR3, ANAPC1, PLA2G2E, AQP6, HTR1D, C6orf15, GRM2, PDHA2, KLF15, IL13, ADISSP, IL36A, CA6, CHRM5, EFNA2, TAFAZZIN, CD1B, PDLIM2, GUCA1B, A4GNT, GJA8,
GTPBP3, SMC4, CBLC, NLRX1, DENND1C, FANCE, CASR, KCNJ9, SH2D3A, DIPK2B, TFF2, PAICS, PDE6H, AGPAT2, GML, MUSK, STARD7, PRDM9, TP73, TOM1L2, TRPC2, SMCP, PRAMEF11, GSTM1, EPS8L2,
C1orf35, ZNF219, RAD23A, EPHB6, PPIL6, TAPT1, CCT5, TNS4, PRDM12, MBD3, GPR35, GNB2, CNTFR, KRT83, NPY6RP, GIPR, LILRB3, C3orf36, RPL5, TAF6L, MMP24, ZNF324B, MAS1, PSD4, NSMF,
MAP3K19, PYY, MTHFD1, ANGPTL8, PTK6, TRIP6, SLC41A3, PFKFB1, PPP6R1, PUF60, RRM1, ZFTRAF1, OVOL1, SAMD4B, INPP5D, KCNC4, TPSD1, KPLCE, ATF6B, WNT6, OR2C1, MKRN3, TMPRSS6, AANAT, PMPCA,
ADAM20, ANXA2P2, ARPC1A, TTC22, NEUROD4, TSSK2, XPO6, PAX1, GDF5, NPM3, ABCA4, CRYBB3, HGH1, HMBS, ARMC7, IFNA21, TSC22D4, DPAGT1, DMAC2, BAK1, KIR2DL1, SLC25A6, PLEC, SOX21, PDCD1,
CA7, B4GALNT1, LINC00652, PEX6, HSPD1, HR, GSTP1, CCDC33, RRAS2, TSPO2, MRC2, ACTA2, CD151, BMP10, ADCY7, ZBTB24, LRCH4, MDFI, THEM6, NFIC, MSC, RNF126, MTIF2, METAP1, FBXW2,
CAV3, VDAC1, ACTB, KCNS1, PCDHA5, PRMT1, TRIP10, KPNB1, MTHFR, KLK8, FAM53B, B3GNT3, SPANXD, AMHR2, FCER2, PCDHA3, RECQL5, TMED9, FAM30A, DVL1, USP20, SRM, ZFP36L1, MPPED1, KAT2A,
PKP3, DENND6B, CC2D1A, DLEC1, GJB3, GPR12, ITGAX, PDGFB, SLC66A1, PSG4, CBX8, KCNJ1, SERPINB5, GRTP1, SIT1, APOL5, RAB3D, RGS14, KIFC3, HCN2, PTPA, ZBTB32, HS3ST3B1, MAST1, CHRNA4,
MMP17, NXPH3, YIPF2, INPPL1, GRIA1, GRM4, BLMH, SERBP1, ARHGDIG, DSG3, FSTL1, FGF22, HSF1, GJD2, PLPPR3, XAB2, OXT, KRTAP1-3, GJC2, FAM174C, OBP2A, ACBD4, PPP1R13L, GSTM2, CR2,
FLNA, MDH2, DGKQ, CLN6, GPAA1, SEMA4G, PRB3, GPRIN2, KCNQ4, CCKBR, PGPEP1, OSBPL7, COX5A, ARHGDIA, DPH2, FAM76A, TBX6, TMPRSS5, TBXAS1, NUP188, DRICH1, KCNQ3, CARD14, SPEF1, FBXO22,
GPX2, SUCLG2, TBC1D29P, SCNN1B, S100G, GCNT4, TMC7, NOP14-AS1, KHDRBS2, CRHR2, ISOC2, APH1A, CYP4F12, DDX51, EBNA1BP2, VWA7, FRMD1, PRDM5, VGLL1, CLASRP

Decreased expression (226):
RPS18, DNAJC28, NIN, NPL, MCTP1, PIK3C3, BTN2A2, ZNF345, NR1H3, WDR33, MMP9, ZNF154, PITPNC1, RPS10, RAB5B, AMOT, PIK3R3, ICAM1, TMEM144, TBC1D30, ZNF484, RPL37A, RPL31, ZNF235, WDR19,
EPM2A, GPRASP3, RPL39, PRDM4, RPL32, LIN37, MMP8, RPL27, ZNF222, POLR1F, CALCOCO1, ENOX2, SERTAD3, KCNAB1, NECAP1, MARK1, MYO1D, CSRNP2, GK3, PIK3IP1, RIPK1, ZMYM6, CCL20, ARSB, WDR37,
PNRC1, RNF41, PDCD4, MANEA, ATP6V1E1, CCNJ, BMP6, KLHL20, FEM1C, GNAT3, BPGM, SLC12A2, TRIM24, UGT8, BRAF, ZNF529, ATG4A, PPIA, MAN1A1, DCAF1, GLCE, TCEAL9, KIF18A, LRRC49, MYL6,
MORC1, ALG13, CCN3, HMGN5, MMP16, GPATCH2L, PPP1R12B, SEMA3E, KLRC3, RPS15, KIAA1549L, ZNF267, ZNF394, ERO1B, TESK2, SAP30L, RBM48, SYT1, GLA, OGA, NPVF, ZNF81, PI4K2A, GALK2, LEMD3,
PLEKHO2, TTLL7, CYB5R2, RPL17, PNP, IFT27, SCAI, UBE3B, FBXO28, RPLP0, PDP1, NAIP, INPP4A, CCL14, PHOX2A, DRC9, MMRN2, PLK4, CHRDL1, CEACAM8, GABRA6, COBLL1, SLC44A1, BBS7, CYP20A1,
CEP97, KLHL36, THUMPD1, RAD51AP1, RNF34, ENPP4, ADD3, ATF7IP2, CDR1, CAMP, YARS2, SNAPC3, STX8, TSPAN13, TRMT2B, ZHX2, BNIP3L, SLC67A2, ZKSCAN8, RIC8B, FAM169A, RPL37, MTHFD2L, RPL9, METTL22,
ANO3, CISH, CTSK, PGM3, ATP5ME, IFT20, OLFM4, RPS27, GZMK, OMD, DBT, DGKB, GNG11, KLHL26, TFEC, ZNF10, CNOT2, NCAPG, ZNF227, FGF12, RIT2, HAUS6, BRD8, TRMT1L, GPRASP1,
ACADSB, IFT56, DNMT3A, SCAPER, DNM3, ARG2, SLC61A1, TAC1, GNPDA1, BSDC1, AGTPBP1, ZCCHC14, MKLN1, COL14A1, RNF122, CMKLR1, IL18RAP, TBC1D15, SUOX, ATP9A, CCDC186, FLCN, IL1RAPL1, MYLIP, CDK19,
GGNBP2, ING3, DPP8, ZBTB3, SFI1, WDR45B, ARID4B, BTN2A1, NSUN7, PRUNE2, GPR85, CCDC106, GLT8D1, UNC13B, SRGAP3, KERA, DERL2, RRAGC, CAMTA1, FICD, RPS15A, TNFSF15, CKS1B, NAT2, NR2C2,
ZBED8

Gene set: BRD-K77139764
